Organism: Homo sapiens
Source: Enrichr library Gene Perturbations from GEO
Set type: genes differentially expressed after knockdown, knockout, mutation or overexpression of the named gene
Resource: http://www.ncbi.nlm.nih.gov/geo/

Up-regulated or higher (404):
PFKFB3 CFC1 KITLG IGSF21 VTCN1 COL11A1 CRYBG1 CYB5R2 EDARADD SLC28A3 ANKRD20A11P ELOVL2 DLK1 SOWAHA ANXA9 MS4A14 BPIFB1 PTPN14 LY75 CHAD RASA1 CD1A LOC285835 TNN TNFRSF11B
TMEM38B SLC40A1 TMEM45A DLX2 EFNA5 P2RY2 SIMC1 FMO9P SUSD3 TCF7L2 LTF CLGN GUCY1A1 KRT15 WFDC2 FERMT2 NOSTRIN RAB38 FRMD6 TPSB2 PTER SFRP1 LOC100507603 CYP4F8 NALF1
ZNF385D ELL2 CYP2A6 KLHDC7A TRIM13 CYP4X1 SEC14L2 TMEM164 KRT5 DIRAS3 FAR2P2 PIBF1 HS6ST2 KIF13B PPP2R3A SOX11 TRIM58 PMEPA1 PLCB1 FOXI1 IER3 ZNF542P MAP1B ZNF750 ATP8A2
CYP4Z2P GASK1A CLUL1 MGAM GALNT6 ERP27 TMPRSS3 FAM3B LRP2 CST2 LONRF3 KLK11 PRSS23 TDRD12 GLA TFAP2B CHI3L2 PDE8B STEAP2 PKIB F3 OAZ3 POTEM TMEM176A KLF4
PRELID3B PPL KBTBD7 CXCL8 STEAP1 FBXO16 ZNF649 ZNF610 PIGR FMOD BEX5 HMCN1 HLA-DQB2 KIT BBS12 VANGL2 GJB2 DNAJC12 PAQR4 CABYR RAB31 GPATCH2 CERT1 NEDD9 H4C3
NLRP5 CAMK2N1 CPA3 WLS CD207 SCUBE2 ABCA12 NIBAN1 EGLN3 REEP1 ZFP82 ANKRD20A9P ALDH3B2 GLRX ALOX5 ELF5 KIAA0040 CDCP1 AK4 GLYATL2 SYT13 CA2 SRARP SYT17 SHISA2
TP53BP2 FBXO15 LIMCH1 KRT6B KPNA3 NAT1 PYCARD HPGDS TPRG1 CRIP2 BASP1 EXOC2 EGOT OMD DUSP4 AP1G2 NME7 TMSB15A CFAP300 RIPK4 C12orf56 TENT5B CAPN8 SDC1 AOX1
MAPT FCGBP NDP CST4 CLSTN2 TPH1 DNAJC15 ETNPPL PPP1R3C KRT17 ACSL5 IL6ST PROM1 BACE2 ZNF112 SPP1 HMGCS2 PAM LOC101927468 MACC1 FLRT3 ASS1 CAP2 STK32B DNAAF11
OSBPL6 EFNA4 CST1 HLA-DRB3 ITPRID2 UHMK1 CEP15 CRABP2 TFF1 PNMA8A KRT23 FST MUC1 SLC16A6 MUCL1 PIERCE1 PTPN20 AP3S1 ANKRD20A5P ZNF667-AS1 DHRS2 ANKRD30A ATRNL1 DCD DHX29
SLC16A1 ANK3 EDNRA CCT6B ANPEP RAI2 PTGR1 KCNQ5 VWA5A SUSD4 PON3 LINC01087 TNFSF10 PGR ID4 MATN3 HHEX GSPT2 PSD3 FBXL3 MUC16 C5orf46 FGD5 SMYD3 UVRAG
LINC00623 CADPS2 LOC100507516 TMEM178A AK5 CD24 S100A2 ATP1B1 ZNF177 UGT2B28 GSTP1 MAOB GRHL3 AGR2 MGP ARNT2 ATP1A4 ZNF185 SLC46A3 TRGC2 GGT6 TMEM47 GRIA2 SOWAHC RASGRP1
ANXA3 CYP4Z1 TRIM9 COXFA4L3 NELL2 KRT14 KCNMA1 GABRP PLAAT4 CCN3 IL32 FCER1A CYP4B1 KIF5C PDZK1 ENTREP1 CFD GJA1 EGR3 SCGB2A2 PMAIP1 NPTX2 LINC01139 POGK RTN1
GRB14 DNAJC3 NME5 MED15P9 ASRGL1 DSP PRR16 EFNB2 RNF183 IK KLHL1 PAPSS2 NLGN4X LOC100509635 NBEA RPL38 GALNT3 TDRD5 LOC727820 TCEAL4 PIK3R1 THBD GCNT2 VSTM2A MKX
ENC1 LOC285812 DEGS2 TMC5 MSX2 ZNF711 COL9A3 LRRN1 SCGB3A1 UBD ARMCX1 PNMA2 CCNO LOC100506501 TTC9 SERPINB5 STC2 CALML5 ZNF879 CDC42EP3 COL4A5 NFIA CHPT1 LOC100134445 WNT5A
PRAG1 SIGLEC15 PDZK1IP1 HLA-DQB1 COL4A6 SPATA17 REEP6 MT-ND6 PTPRK LIAT1 KLF5 ARHGDIB ABAT CLCA2 SLPI SECTM1 ZNF423 TCN1 CLIC6 FGF10 EGR1 CLEC5A FANK1 TAX1BP3 VSTM2A-OT1
GPR39 ATP11B TPSAB1 BMPR1B RASSF5 MMP7 TSPAN5 ABCA17P BEX2 SOSTDC1 MS4A7 SCGB1D2 NTN4 PTPRT F2RL1 ALDH6A1 RLN2 NR2F2 MXI1 PTHLH NR4A2 SLC4A4 LRG1 NRIP3 GXYLT2
EFS UGT2B15 PHGDH C1orf226

Down-regulated or lower (196):
ADAMDEC1, ADCY1, ADIPOQ, AGT, ALDH1A1, ALDH5A1, ALG8, ALOX15B, AMFR, AQP11, ASCL1, BCAS4, BRDT, BRF2, BRINP2, C15orf40, C6orf141, CAMK2D, CAPS, CBR1, CCDC117, CCDC9B, CCL8, CD177, CEACAM5,
CHMP4C, CLEC3A, CLEC3B, CNTNAP2, COPG1, CORO6, CPB1, CPLX1, CPS1, CRISPLD1, CXCL13, CYFIP2, CYP2J2, DDHD2, DEFA3, DIO1, DISP2, ECM1, EEIG2, EGFL6, EIF4EBP1, ELOVL7, ELP2, EPB41L3, EPDR1,
FABP4, FCGR3A, FGF13, FLI1, FSIP1, FYB2, G0S2, GAB2, GATA3-AS1, GGT1, GGTLC1, GHR, GPER1, GPR37, GSTA4, H1-2, H2AC13, H2AC17, H2AC19, H2AJ, H2BC21, H2BC4, H2BC5, H2BC8, H3C10,
H4C8, HBA1, HERC2P9, HOMER2, HOXB2, HS3ST2, HSPA1A, HSPA1B, IFI44, IFIT2, IGKV4-1, IMPA1, JPH1, KCNJ3, KDR, LOC100287497, LOC100505584, LOC100505730, LOC100506935, LOC100507025, LOC100507100, LOC100510692, LOC284837, LOC286052, LRRC69,
LSM1, LYPD6B, MATN2, MGLL, MMP12, MS4A4A, MSMB, MT1E, MT1H, MT1HL1, MTERF3, MTFMT, MUC5B, MZB1, NAF1, NAIP, NDUFAF6, NGRN, NKAIN1, NOVA1, NPY1R, NPY5R, NQO1, NRCAM, NSG2,
NTS, ODAD3, OTUD6B-AS1, OXTR, PAX8-AS1, PCSK1, PCSK1N, PI15, PIR, PISD, PKDCC, PLA2G7, PLPP5, PPP1R16A, PRAME, PRMT6, PTBP2, PTP4A3, RAD51C, RETREG1, RGS22, RNFT1, RSPO3, S100G, SAA2,
SARS2, SCGN, SERF2, SERPINA6, SERPINI1, SFRP4, SGPP1, SIGLEC1, SIX4, SLC39A8, SLC7A5, SLCO2A1, SLITRK5, SLITRK6, SLURP1, SNHG1, SNHG17, SNHG6, SNHG9, SNORA72, SNRNP40, SORD, SPAG6, ST3GAL5, SULF1,
SYDE2, SYT1, TAFA5, TMA16, TMEM200B, TMEM64, TNNT1, TPD52, TPPP3, TSKU, TUBAL3, TUSC3, UBE2S, USP18, USP35, VPS37A, YWHAZ, ZBED5-AS1, ZBTB10, ZC3H8, ZNF706

Gene list: PIK3CA mutant human GSE22035 sample 1873
Study: GSE22035
